RUBCNL
Homo sapiens, Harmonizome dataset LINCS L1000 CMAP CRISPR Knockout Consensus Signatures

rubicon like autophagy enhancer (NCBI Entrez Gene Database, 80183)

Link: https://ncbi.nlm.nih.gov/gene/80183
Set type: gene perturbation
Association: gene-gene associations by differential expression of gene A following perturbation of gene B
Measurement: gene expression by L1000 assay

Increased expression (249):
USP7 SERPINF1 CXCL14 DCN DACH1 GREM1 ASPN APOD IGF1 PDLIM3 DEGS1 ACSL5 PLAT RAMP1 SPON2 PDGFRL MDK LAMP5 PLA2G2A AMH SRPX CCL21 ELK3 COL10A1 STK10
CEL CLIC5 PDGFRA GLOD4 CLEC11A OSBPL8 EMP3 SPINK1 THY1 TPSAB1 SEMA5A PCOLCE DPEP1 RAPSN MOXD1 ASRGL1 NAT1 LPAR1 FRZB SDC1 EMP2 THBS1 LY6E SORBS1 LTBP2
MX2 SRGN ESR1 TM9SF3 TRIM8 SCGB2A2 SCGB2A1 SLC20A1 UGCG ECM1 CCL20 C1R ATP5ME SLC75A1 IFIT1 FABP1 S100P TPPP3 MMP1 PBLD FADS1 PLK1 SCUBE2 SEMA4C EMILIN1
FASN P4HA1 TIMP3 PDZRN3 GDF15 TRPM4 NHS SPCS3 ADH1B COL6A2 PTP4A2 CTSK HMGB3 ZCCHC24 AKR7A2 TGFB1I1 AGR2 MLF1 RGS10 SFXN3 APRT STEAP1 AQP3 BMPR1A EEF1A2
IFI6 CYP27B1 GLB1L2 ECI2 PCCA ARHGEF12 SDS EIF4E2 ECM2 COL14A1 MMP11 ANXA6 RPS4Y1 PPP1R2 GNAS IDH2 KLF10 PDLIM2 CYBA THBS2 PLN ABCA5 UCP2 MX1 CRISPLD2
ISG15 TFF3 FCGR3B MCUR1 BBLN ABCA8 CRYM TECR MFAP3L PLEKHA5 IL7R GGCT ATP5F1E MACROD1 ABHD6 FBLN1 SMAD2 LCN2 PSD3 KRT20 TUBA1A BMI1 TMSB15A TSNAX CFH
REG1B TCIM HEPH SPON1 WWP1 DES OSR2 SIGIRR NDUFB8 LRRC15 LIMS1 TXN NPY1R QPRT GAPDH LZTFL1 ATP5IF1 DNAJC12 BCAS1 SCGB1D2 TDG ATP7B PITX3 COMP BANP
LUM MMP19 CYP51A1 MBL2 GSTO1 ATP5F1D SLC44A4 TXNDC9 RTN2 ISLR TCN1 DCXR FLNC MSLN LACTB2 XPNPEP1 BRD2 CYP1B1 GAS1 DIMT1 MXRA8 PLXNC1 PDLIM5 TMC5 BRCA1
TNFAIP6 CRIP2 MANSC1 CBR3 TRIM14 TOB1 PDCD4 SFRP4 OLFM4 KDSR PUF60 N4BP2L2 FKBP11 NR2F2 CLCA1 WDTC1 FAM171A1 ACAT2 SEPTIN11 SLC29A2 NVL VPS13C CDKN1B TMEM160 KRT2
ANGPTL2 ALG5 PHTF2 SLIT2 PLTP CNIH1 GPX2 PIM1 PTK7 KCND3 COX8A NUTF2 SEC24A ENPP1 ALDH4A1 PLEKHF2 CHST12 CD300A SLC19A2 GRAMD1C SEPHS2 SPOCK1 ITPR3 CFB

Decreased expression (248):
CD40, CA2, KRT17, TARBP1, TGFBR2, CSRP3, CSTA, POLG2, CRYAB, KRT13, MET, TNFSF10, SERPINB2, CXCL10, ZBED2, HACD3, SPRR3, ANXA1, CXCL9, SLC16A1, ANXA3, DEPP1, FABP7, CAV2, AIM2,
TM4SF1, GNA13, AKR1B10, SNHG14, SLC7A7, AUTS2, CTNND1, GBP1, KRT14, MALL, SIRT3, MYOF, KRT6A, CITED2, ELL2, PEA15, TMPRSS11E, CXCL11, PEG10, HSP90AA1, PTHLH, BPGM, KYNU, PRKCH, GJA1,
SFRP1, KRT16, NPR3, SPRR1B, RGCC, XIC, FOLR1, P3H2, CX3CL1, STC2, EXOC5, HHEX, ITGA6, RCBTB2, RELB, CYBB, CPE, PON3, ARMCX2, GAB2, C1QA, MPO, DSG3, DNAJA3, YWHAH,
TPM4, RALB, CAPRIN1, REEP5, DNMT3A, PDE4B, SCEL, GBP2, AHCYL1, IDO1, IL32, CD86, SPRR2B, CHGB, COL1A2, IL18, S100A2, PTK2, APEX1, HSPD1, LY6D, CTSZ, GABRE, CLU, IL1RN,
EZR, TPD52L1, MAL, SOX9, NMD3, FGD6, WARS1, SLC2A5, SIRPA, ADAM10, SMARCA1, EREG, TFEC, COG5, COG7, NLRP2, TTN, SPINT2, KRT15, CNOT4, ADAMTS1, HIPK3, ADM, DCBLD2, KRT81,
H2BC5, CLEC2D, ENPP2, LAMP3, FN1, RBM34, ESM1, DAZAP2, CXCL13, EPAS1, ARNT2, KRT7, SERPINB4, UTRN, MAGEA4, CTSC, GSTA1, CDA, NNT, GALNT14, PDE8B, LTA4H, ALOX5AP, EGR1, RAB3GAP2,
HSP90AB1, ASAP1, APOBEC3A, ID3, ATG5, SAV1, TNFSF4, MMP12, CDK14, TMOD3, ERAP2, KPNA4, TMEM230, GABRP, SET, NCK1, PRSS21, IRAG2, CCDC88A, USP34, MNDA, PTPRK, LASP1, ASPH, BCL2L2,
ACTB, SRSF1, KIF1B, FZD5, UBASH3A, SERPINB1, PRNP, CALCRL, IGLL1, TLR4, ZNF117, CA9, FOXE1, CXCL5, RHOB, RHCG, GDI2, BMAL2, STX11, CORO1C, GASK1B, BMP2, PTGER4, CD79B, SPRR1A,
IVNS1ABP, ABLIM1, GPR18, RSL1D1, XCL1, MAP3K2, MICAL3, TACSTD2, IL21R, MAGEA3, EIF5, SERPINB3, ITPR1, UBA6, RFTN1, PER1, PADI2, PCYOX1, CLDN1, TNNC1, CEACAM6, H2AC6, FGFBP1, TRIM22, KRT5,
H1-2, UBE2H, EEF1AKMT3, HMGN3, RASSF2, MAPK1, CAVIN2, SELENOT, IRF8, ABHD17B, CADM1, PVR, ACADL, CRCT1, CTSS, LMO3, GLUL, PFKP, GTF2I, SKAP2, BANK1, TRAM1, LARP6
